# CRCGN016_MCF10A.TP53.M_24H:B03

Organism: Homo sapiens
Source: Harmonizome dataset Carcinogenome Chemical Perturbation Carcinogenicity Signatures
Set type: small molecule perturbation
Association: gene-small molecule perturbation associations by differential expression of gene following small molecule perturbation
Measurement: gene expression by L1000 assay

DMSO perturbation at 24 h in MCF10A.TP53.M (Carcinogenome)

Increased expression (20):
- AGL (amylo-alpha-1,6-glucosidase and 4-alpha-glucanotransferase)
- CASP2 (caspase 2)
- TOMM34 (translocase of outer mitochondrial membrane 34)
- HBA1 (hemoglobin subunit alpha 1)
- VGLL4 (vestigial like family member 4)
- RBBP5 (RB binding protein 5, histone lysine methyltransferase complex subunit)
- NUTF2 (nuclear transport factor 2)
- IFI6 (interferon alpha inducible protein 6)
- TIMM17B (translocase of inner mitochondrial membrane 17B)
- CEBPD (CCAAT enhancer binding protein delta)
- MTA2 (metastasis associated 1 family member 2)
- COMP (cartilage oligomeric matrix protein)
- MOK (MOK protein kinase)
- MDM4 (MDM4 regulator of p53)
- WDR76 (WD repeat domain 76)
- SNRNP40 (small nuclear ribonucleoprotein U5 subunit 40)
- TBPL1 (TATA-box binding protein like 1)
- EIF5AL1 (eukaryotic translation initiation factor 5A like 1)
- ARPC4-TTLL3 (ARPC4-TTLL3 readthrough)
- STT3A (STT3 oligosaccharyltransferase complex catalytic subunit A)

Decreased expression (13):
PPP2R5E COTL1 DSG2 PCCB CD58 HMG20B DIPK1A CARMIL1 FRS2 S100A8 CIAPIN1 CHMP4B SNPH
